Uterine leiomyoma C0042133 human GSE2725 sample 399
Homo sapiens, Enrichr library Disease Perturbations from GEO

Study: GSE2725
Set type: genes differentially expressed in disease samples or models against controls
Resource: http://www.ncbi.nlm.nih.gov/geo/

Up-regulated or higher (258):
FTH1P5, TMSB4X, FTL, ITM2C, SOD3, RTN4, ZFPM2, COL4A1, SPEG, DES, ACTN1, MZT2A, COL5A2, MYLK, RPL23A, MT1E, MAST4, ATP1B1, RPS19, REEP1, TMOD1, NES, PRMT1, CNN3, CYAT1,
ARID5B, NUPR1, ITGAV, PCSK1N, TKT, MT2A, COL14A1, LMO3, FGL2, TNFRSF21, FYN, CA12, UBE2E1, KANK2, KCNMA1, TRIM28, SNAI2, TGFB3, GRIA2, THBS4, TPM4, BGN, CLEC2B, RPLP1, FXYD6,
RPLP0, CYP1B1, RAP1B, FTH1, VEGFA, RPS27A, KCNE4, ISOC1, IGL, OAZ1, CDC42EP3, CSRP1, ABL1, AKR1B1, TPI1, LOC728392, ATP5MC3, CNBP, PTGIS, PRDX1, ACTG1, TNPO1, MYH11, HDGF, THBS2,
POLR1D, PSAP, SLC24A3, CTSB, CHRDL1, HGS, RPL8, PKM, CBX6, CFL1, MFGE8, DENND2B, EMILIN1, PBX1, TFRC, PDGFRB, HSD17B11, OSBPL8, LMOD1, FLNA, GPX4, RFTN1, LGI2, VCL, ALDOA,
HTR2B, SLC5A3, AP1S2, IER3, PEG3, CD63, RPS27L, GBE1, TUBA4A, PGAM1, RPS20, GEM, PDZRN3, PIK3R1, ATP6V0D1, GAPDH, EPHX1, BSG, MDH1, COL4A2, FLNC, SNCAIP, RIN2, YARS1, GSN,
PDGFC, CRMP1, TES, RPL13A, COL3A1, BNIP3L, COL6A3, PRDX6, DPYSL3, HSP90AA1, LGALS1, ASPN, COL6A2, RPS9, MMP2, AHNAK2, ACTC1, EPS8, COL1A2, SVIL, HOPX, CLSTN1, IGLC7, LEFTY2, IQGAP1,
RPS17, MATN2, PLD3, MORF4L1, RPL3, RGS2, ZYX, ATP8B4, SMTN, POMP, EDNRA, H2AZ1, IGHG2, NDRG4, EMP3, LDHA, LMNA, ANXA6, PLP1, COL1A1, PCP4, UQCRH, RPS12, EIF4A1, IGFBP5,
RPL39, PDE8B, RHOB, IGLV1-44, ENO2, AKR1B10, PTPRR, ARPC5, RPS23, MLLT11, ZDHHC14, RAB31, NCOA4, GATA6, ID4, MIF, ISG15, TCEAL2, CDH3, AOPEP, BNC2, COX6C, RGS5, CDKN1A, RPS29,
VAT1, SPON2, CDK4, ITPR1, SCARA3, FN1, EIF3B, RPL9, RPLP0P6, GPR20, SLC38A2, BAMBI, BIN1, MFAP2, SQSTM1, ADAMTS5, MAPK6, CAV1, RAB23, ENO1, LDHB, COL18A1, NOTCH2NLA, VGLL4, TGFB1I1,
RAI14, PTGES3, DDB2, PFKP, GPNMB, SOX4, C4A, FBXL7, MGP, ADGRE5, SINHCAF, RASL12, HNRNPA1P10, VAPA, CAPN6, FOXO3, HERC5, PPP1R3C, IRS1, CEBPB, PLN, NAV2, NDUFS5, MEIS2, FOXO1,
ACTA2, GAS1, HAUS2, TLE5, PLS3, CLU, ACTB, BAG2

Down-regulated or lower (342):
PTCH1, RPL11, CYB5R3, RPL30, RPL13AP6, HLA-A, NUAK1, LBH, MXRA7, HMGN1, IGFBP2, LTBP1, PCOLCE2, RPL37, DDX5, TOMM20, PTGDS, HEBP2, HLA-DRB1, HMGN2, PGRMC1, RPL22, H2AC19, ATP5F1A, LITAF,
TCEAL4, PDIA6, UGP2, SORL1, PABPC3, SCGB2A1, SSR2, NME1-NME2, S100A6, C1S, GJA1, NT5E, ASRGL1, ABLIM1, LTF, APOD, METTL9, CALM2, HTRA1, PCOLCE, SERPINF1, PECAM1, CST3, KCNMB1, ID1,
IFI27, PSME1, CD9, TUBB, TPM1, TSPAN8, PEA15, ZNF185, PFDN5, TMEM43, MYLIP, SLC25A6, SLCO2A1, NPTN, CNDP2, SLPI, TNS3, LIMCH1, FBLN1, KRT18, OAT, PROS1, CETN2, EEF1A1P9, MYL12B,
PAM, ACKR1, EIF1, CD24, ACSL5, WFS1, TUBB4B, SAT1, TNS1, C1R, FABP5, RPS13, TMA7, RPL41, IGFBP4, NSA2, NR2F2, BEX3, FILIP1L, HBA1, EIF4A2, MGLL, DCN, PIGT, RASSF2,
RACK1, ALCAM, FTO, DUSP1, TMEM176A, RBP1, XIST, PPIB, ENPP2, ECM1, MARCKSL1, XBP1, LETMD1, HOXA5, ENTREP1, VIM, PPA1, STK26, ZNF532, EFEMP1, PAPSS1, AGR2, MOXD1, RPS7, GUSB,
MYH3, FSTL1, GSTM5, RPS3, OSR2, HLA-C, KLF2, LMO2, PKD2, SPINT2, IFITM1, MMP26, KRT19, RND3, C7, NOP53, HSP90AB1, PLPP3, CTSC, RARRES2, HSPA1A, ANXA2, PPIA, RPL19, PTPRO,
RPL12, BTN3A2, CPE, FGF9, FBLN5, HDAC1, MYH10, HLA-DRA, PALMD, DPYSL2, BASP1, DYNLT1, WFDC2, ALDH1A2, NME4, OXTR, CCL21, COL5A1, PRCP, GAS6, STX18, SOX17, QARS, IGFBP3, TGFBI,
ZNF516, SCGB1D2, NPIPB5, B2M, RPS6, FCGRT, SFRP4, CCN1, CTSH, EFHD1, RPS25, CMTM6, GSDME, COL21A1, IGFBP6, LGALS3, PODXL, LOC399491, CCNI, EIF3CL, ILK, SERINC1, HEBP1, NDN, VWF,
RPS26, FOS, HSPB1, CCL14, MMP7, DDAH1, LTBP2, HLA-F, GOLGA8H, CD302, PMP22, KLF4, JAM2, SCRN1, RPL7A, PABPC1, SH3YL1, HLA-E, CXADR, PLTP, IFITM3, MAGED1, CAVIN1, PDCD6IP, MTCH1,
DPT, DDX39B, S100A4, ADH1B, MEIS1, RPL36AL, HMGN3, ANP32B, SERPING1, GLO1, AHNAK, ZFP36, RPS27, ITM2B, HLA-DPB1, RBM6, CD74, FAU, SPRY1, RCN1, COL15A1, EIF3F, CLDN10, TMSB10, ADIRF,
SYNGR2, BLOC1S5, OLA1, RPS11, LOXL1, EIF3L, HLA-DRB5, TJP1, ECHDC2, TOMM7, ARHGEF3, JTB, MAOB, SEC61B, OLFML3, ODC1, SCRG1, SERPINA5, LDB2, TSC22D1, AEBP1, RPN2, PPIC, CCDC92, CREB3L2,
MYO5C, NPIPA1, ACTG2, ANXA1, MIR1244-3, AMOTL2, TNXA, GRAMD2B, TCIM, TRMT5, PARK7, ARCN1, DYNLT3, SRPX, FBN1, RPL26, MSX1, TXNIP, RTL8C, TFF3, UFC1, PRELP, NPDC1, DLX5, IGFBP7,
MKNK2, CIRBP, PTTG1IP, SGK1, HERPUD1, PDLIM1, SSR4, ADA2, CLEC3B, FAM171A1, GABRP, HBB, CD59, UCP2, SLC35E2B, IFITM2, DTX4, EPCAM, CCL19, CCN2, TMED10, SLIT2, ANXA2P2, REV3L, TMEM59,
HSPA5, RPL29, RAP2C, HLA-B, RNASET2, ALDH1A1, RPL6, CXCL12, PKD1P1, CRISPLD2, MYH2, GPX3, EEF1B2, CSNK2B, OLFML2B, NDRG1, C3
